Organism: Homo sapiens
Source: Harmonizome dataset LINCS L1000 CMAP Chemical Perturbation Consensus Signatures
Set type: small molecule perturbation
Association: gene-small molecule associations by differential expression of gene following small molecule perturbation
Measurement: gene expression by L1000 assay

Increased expression (196):
CCDC88A, PSRC1, RBM12B, CPNE3, CYTH1, POU3F2, SSBP2, MAB21L1, LZTR1, POU3F4, DCAF13, VAPA, CENPT, PPP4R1, ADAM9, WSB1, CAT, ATMIN, AGAP2, CDCA8, ABCF3, H2BC21, ZNF580, WFS1, KLHL36,
GLT8D1, BBS10, LRP6, SIKE1, NHLRC2, PIMREG, CLDN5, APMAP, TSPAN5, PNLIP, NCAPH, MAPK8IP3, USP36, VASH2, IGF2BP2, IGSF6, CPNE1, KLHDC2, SASH3, KIAA0586, TOP2A, MID1IP1, WDCP, MAP3K3, SUCLG1,
RALGAPA1, RASSF8, ARMCX6, WASL, H2BC11, MLX, TMEM184C, CLPS, RECK, MRPL2, CMC2, TP53TG5, RALGDS, ZNF248, PLA2G15, LDB1, YBX2, COX11, FASTKD1, PTPRA, STXBP3, SPSB3, AHDC1, NSL1, SHQ1,
PPP2R5C, XAB2, CA11, MINK1, MIR124-1HG, MXRA7, KCTD7, SNX2, RSBN1, RBL2, PDP1, ZMIZ1, SYT17, RAG2, KLF3-AS1, SORT1, SMURF2, NSG2, TMEM115, STARD7, LIN7C, BORCS6, H1-10, OXSR1, MYL12B,
DLGAP4, G3BP2, MAP1B, SNX6, UQCRC1, VSIG10, DEDD, RACGAP1, DNAJB14, ODAM, AKAP4, CDCA3, GNPTAB, GEMIN8, LRCH3, HADHB, KLHDC4, AURKA, BTN3A1, SI, OCEL1, YJU2B, DIABLO, AHI1, CDK1,
CAMK2N1, COL4A4, BBX, FAHD2A, TRPV1, GSTM4, ETFB, MYT1, EDIL3, TSNAX, KLHL27, C14orf132, AP5M1, PDPK1, GNA11, COL4A3, BTN3A3, MSRB1, RALBP1, AK1, PCYOX1, CROCCP3, PDGFRA, BUB3, MMP2,
CLSTN3, ARSJ, MAOA, PTTG1, CBR4, BBS9, IPCEF1, ANAPC2, CHST12, TCEAL1, H1-2, CFTR, CASP3, SULT1A1, ACOT11, KIFBP, GTPBP8, CCNF, ABHD17A, CCDC85B, EXOSC9, SFXN3, RAP1GAP, LDLRAD4, RAP2A,
DBH, STXBP1, PSMG2, C3orf18, POLH, TMEM106B, RNFT2, ATP6V0E2, SPI1, TMEM260, FLCN, SPAG16, CCNB1, TPST2, SACM1L, CCDC15, GMFB, IMPA1, PPP1CC, TUBA4A, PLA2G1B

Decreased expression (230):
SEMA4A, SHMT2, IARS1, S100A10, GFRA3, TAF4B, AVEN, HSPA6, KRT9, ST7, GDF15, HSPA4, ECPAS, OR12D2, SMARCC1, GJB5, DCTD, TIMELESS, TRHR, POLR3C, XPOT, SLC17A3, DNAJC2, FCER1A, RELB,
CDK2, FCRL2, DRD5, ISG20, SEC61B, CCT2, SH3GLB1, ZNF516, SLC3A2, FOS, MS4A2, PUM3, RAB32, SLC7A1, FRY, HDC, OSBPL10, CPA3, RPS17, DUSP14, HSPH1, MXD1, SMU1, STRN, PRRG3,
SCUBE2, SP140, HLA-DRA, AEN, MIA, ARHGEF15, PPIB, SLC2A9, IFNA10, GABPB1, CALCRL, ZNF215, IQGAP1, PTENP1, CLXN, CSH1, XRCC5, KRT76, GTPBP4, NPM1, FKBP11, RNF185, PAX1, P2RX5, CEP170B,
CELSR1, SPTBN5, KRT2, RAB30, ZNF106, SET, RPA4, ANXA2, JPT2, MFNG, EIF3J, SIRAL2, RIPK4, PCNX1, BHLHE40, HLA-DOB, RGCC, TNFSF8, CD48, ELF1, RPL9, ZNF609, PIK3R5, RASGRP3, NR4A2,
TXN, CTNNAL1, CASK, ADPRH, PRDM1, EMCN, CADM3-AS1, AGO2, TSR1, DNAI4, WNK1, SPTLC2, CSF2RB, RFPL3, IFNA17, ABL2, FHL2, AVPR1B, EPB41, SLC35F2, CTNNA1, KCNA3, NOP53, HLA-C, PROSER1,
EIF2S2, TACR3, ULK4, EEF1B2, RPL3, FAF1, OPRK1, NFX1, CERS2, ABCF2, JAG2, IL23A, ADGRG6, CAPN6, HLA-DRB1, SLC7A4, NQO2, IDI2-AS1, SPG21, NFKB1, KCNMB3, MYB, CSPG4, HSP90AB1, STRA6,
PRRC2B, TRIB3, PPP1R15A, DAZAP2, LEF1, CD93, TET3, PRKDC, ST8SIA4, BBOX1, STC1, TRPV5, TYRP1, NT5DC3, CNPY2, PGF, PDZK1, SEC63, PLXDC1, CD37, PELI1, SETDB1, GADD45B, EIF4B, KRT75,
RACK1, AHNAK, EWSR1, NCBP1, SLC39A2, GCM1, FRZB, NR2F2, SPINK5, LHX6, CD5, ITGB1BP2, TYR, AJAP1, PTGS2, ANKS1B, CYP26A1, SAP18, INPP5D, CHD7, BECN1, CYP2J2, HSPA9, HSPA5, ZNF532,
AP2B1, DHRS9, TJP1, STAT5A, GH1, TFPI2, ILF2, ANKRD34C, ENPEP, SKAP1, IFNA7, NIT2, SPDEF, PPRC1, NOL9, NFKBIE, TAL1, RASGRF1, SNTB1, SRM, SIAH2, SYNE3, HUWE1, NSMAF, FAM20B,
PDZD8, SERPINA1, PGM1, CDCA4, THOC6

Set: salicyl-alcohol
